Organism: Homo sapiens
Source: Enrichr library LINCS L1000 Chem Pert
Set type: genes differentially expressed after treatment with a drug or compound
Resource: https://clue.io/

Up-regulated or higher (49):
AMIGO2, ANXA1, ATF3, CDKN1B, CEBPB, CEBPD, CFD, CHAC1, CLC, CRISP3, CSRP1, CXCR4, FABP4, FADS2, FGFR2, FOXO4, GABBR2, GATA3, GSN, H2BC12, H2BC5, HMGCS1, HMOX1, HOPX, HPGD,
HSPA2, IFI6, KDM5A, LITAF, LMO3, LPIN2, MATN2, NKG7, NTRK2, NTS, NUPR1, PBX1, PHGDH, PIM1, PIP, RAP1GAP, RHOB, SCD, SCGB1D2, SCGB2A2, TGFBR3, TRIM29, TSC22D3, VAT1

Down-regulated or lower (50):
TMEM176B, AK4, IGFBP3, LOX, RETREG1, TGFBI, VEGFA, NBL1, LMO2, C1QBP, BNIP3, CD58, FOSL1, LIF, CCND1, MOK, MYO10, BZW1, SEL1L3, SLC16A3, FKBP14, POPDC3, TIAM1, MUC16, TGFA,
SLC25A46, JAG1, CXCL1, RGS4, WFDC2, TRIB2, CKB, PLAGL1, COL6A1, NREP, BZW2, PHLDA2, CLIC4, IGFBP2, OLFM4, STX1A, LCN2, BHLHE41, PLAT, SERPINE2, COL6A2, CDH6, EMP1, STC1, VCAN

Set: LJP005 HA1E 24H-tozasertib-10
